Set: K562 A-366 10UM 24H
Species: Homo sapiens
Database: Enrichr library Sciplex Drug Perturbation Signatures 2025
Set type: genes differentially expressed after treatment with a drug or compound
Resource: https://jaspar.elixir.no/

Up-regulated or higher (500):
ABL1, ABO, ACACA, ACBD3, ACIN1, ADAMTSL4, ADD3, ADGRB3, AGO3, AGPS, AHCYL1, AHI1, AIG1, AKAP9, ALDH1A2, ALS2, ANAPC5, ANK3, ANKRD13A, ANKRD26, ANXA2, APPBP2, ARFGEF1, ARFIP1, ARHGAP5,
ARHGAP6, ARHGEF11, ARID1A, ARID4B, ARL13B, ARL15, ARMC8, ARPC2, ASAP1, ASH1L, ATAD2, ATF7IP2, ATG7, ATG9A, ATP11B, ATP2C1, ATP6V0A2, ATXN2, ATXN7L1, AUH, BICD1, BIRC6, BRIP1, BTAF1, CALB1,
CALR, CAMKMT, CANX, CAPN15, CAPN7, CAVIN1, CC2D1A, CCNI, CCNT2, CD151, CD46, CDC37, CDC73, CDK5RAP2, CELF2, CENPO, CEP128, CEP192, CEP350, CFAP161, CFAP70, CHCHD3, CHD1, CHD3, CHD6,
CHST11, CLOCK, CLYBL, CNKSR3, CNOT1, CNST, COG5, COP1, COPA, COPB1, CORO1C, COX6C, COX7B, CPED1, CREB1, CRK, CSDE1, CSNK1A1, CSPP1, CTSC, CTSD, CTTN, CYB561, CYTH3, DDOST,
DENND1B, DHRS3, DHX29, DHX36, DIAPH1, DIPK1A, DLGAP4, DMXL1, DNAH8, DSCAM, DYM, E2F3, EEA1, EEF1D, EEF2, EEFSEC, EHMT1, EIF4G2, EIF5B, ELP4, EMC3, ENSA, ERC2, ERGIC1, ESRRB,
ESYT1, EXOC6B, EXPH5, EZH1, FAM135A, FAM193B, FAM20B, FAM78A, FBH1, FBXL20, FBXO22, FGD6, FGF13, FKBP14, FLNA, FOXP1, FXYD5, FYB1, GAB2, GALNT5, GATAD2B, GIGYF2, GLYR1, GNAQ, GNAS,
GNPTAB, GOLGA2, GOLPH3, GON4L, GPC5, GTF2I, H2AC6, H3C4, HAUS2, HBS1L, HDAC4, HECTD4, HERC4, HIVEP1, HIVEP3, HLCS, HM13, HMOX2, HNRNPUL1, HS2ST1, HSDL2, HSF1, HSPG2, HUWE1, HYOU1,
IDE, IGF1, IGFBP4, IL12RB2, IL16, INPP4B, INTS4, INTS8, IPO9, IQGAP1, ISG20L2, IST1, ITCH, ITFG2, ITGA2B, IWS1, KAT6B, KDM1B, KIAA0319L, KIAA1958, KIF13A, KIF5A, KLHL18, KLHL22, KMT2A,
KMT2D, KMT2E, KNOP1, KPNB1, KRIT1, KRT18, LARP1, LATS1, LGR4, LPGAT1, LRBA, LRRC58, LRRC61, LYN, MAML2, MAN1A1, MAN2A1, MAP1B, MAP4K3, MAPK1, MAPKAPK2, MARCHF1, MASTL, MATR3, MBOAT7,
MED15, MED27, MEF2A, MEF2C, MEIS2, MESD, METTL6, MFGE8, MGME1, MIGA2, MINDY3, MKRN1, MLXIP, MMAB, MMS19, MPLKIP, MRRF, MRTFA, MTMR4, MTPN, MYO1D, N4BP2L2, NAA35, NAA38, NAMPT,
NCAM2, NCAPG2, NCK1, NCKAP1, NCOA1, NCOA3, NDUFS8, NEBL, NFAT5, NFATC2IP, NFIA, NIPBL, NKTR, NLK, NOCT, NOP58, NPC1, NRIP1, NSMCE2, NUCB2, OAZ1, OSBPL8, OSBPL9, PARD3B, PCCB,
PCED1B, PDE3B, PDIA5, PDS5A, PEX3, PFN1, PGPEP1, PHACTR2, PHC2, PHF21A, PHLPP1, PI4KA, PIK3CB, PIP4K2A, PKM, PLD3, PLEC, PLOD3, PLXDC2, PMEPA1, POGZ, POLG2, POLR2A, POM121, PPIB,
PPIL4, PPM1D, PPM1E, PPM1G, PPP4R3A, PRDM2, PRIM2, PRKACB, PRKAR2B, PRKCA, PRKN, PRR11, PRR16, PSMB1, PSMD5, PSMF1, PTBP3, PTPN12, PUDP, R3HDM2, RAB10, RAB11A, RAB1A, RAB2A, RAB3GAP2,
RAB5A, RABGAP1L, RACK1, RAD17, RAD51B, RARS1, RBM33, REV1, RFESD, RHOBTB3, RICTOR, RIPK1, RIPOR3, RNF126, RNF19A, RO60, RPL12, RPL14, RPL15, RPL27, RPL30, RPL31, RPL35A, RPL8, RPL9,
RPLP1, RPLP2, RPRD1B, RPS2, RPS23, RPS27, RPS29, RPS5, RPS6, RPS6KC1, RPTOR, RSL1D1, RSRP1, RUNX1, SAMD8, SASH1, SBNO1, SCN9A, SCYL2, SEC11A, SEC24D, SECISBP2L, SEM1, SEPTIN7, SERGEF,
SERINC1, SF3B1, SFMBT2, SFTPA2, SIL1, SKP1, SLA2, SLC22A23, SLC25A21, SLC25A25, SLC30A5, SLC35G2, SLC6A4, SLCO2B1, SMG6, SMIM44, SMURF2, SMYD3, SMYD4, SNAP29, SNRPD3, SNX1, SNX9, SORCS1, SORT1,
SPAG9, SPATS2, SPG7, SPRED2, SQSTM1, SRGN, SRPK1, SRSF10, SSR2, ST13, ST6GAL1, ST8SIA6, STAU2, STT3B, STX18, STXBP4, SULF2, SUPT16H, SUPT3H, SUSD6, SYNE2, TANC2, TAX1BP1, TBCK, TCF20,
TENT2, TFF1, TFR2, THOC2, THRB, TLK1, TMCC1, TMED2, TMED9, TMEM116, TMEM165, TNIK, TNK2, TOMM20, TOP6BL, TP63, TPD52L1, TPM3, TRAM1, TRPM4, TRPM7, TTC3, TUSC3, TYW1, U2SURP,
UBE2D2, UBE2V2, UBE2Z, UBR4, UFD1, UNK, UPF3A, UQCRH, USO1, USP22, USP37, USP48, USP6NL, USP8, UVRAG, VAPB, VASP, VCP, VIM, VPS13A, VPS13B, VPS39, VPS41, VWDE, WAC,
WDFY3, WDHD1, WDR33, WDR37, WDR70, WDR73, WWP1, XKR3, XPR1, YBX1, YES1, YTHDC1, ZBTB35, ZC3H13, ZCCHC7, ZEB2, ZFYVE16, ZMYM4, ZNF438, ZNF587, ZNF652, ZNF800, ZNF804B, ZNFX1, ZRANB2

Down-regulated or lower (497):
AAK1, AARS1, ABCE1, ABHD18, ABHD2, ACSL3, ACSS2, ACTN4, ADAMTS3, ADAT2, ADCY7, ADGRE5, ADGRV1, AFMID, AGAP1, AGPAT3, AHCYL2, AK1, AKR1B10, ALG3, ANAPC7, ANKRD11, ANKRD17, ANXA4, AP2A1,
AP3B1, APOC1, ARHGAP11A, ARHGAP18, ARHGAP21, ARID1B, ARL6IP6, ARPC1B, ASCC3, ASPH, ATRN, BABAM2, BAZ1A, BCAT1, BCL2L1, BCOR, BCR, BFAR, BMP2K, BPTF, BRCA1, BRD4, BTBD1, CABIN1, CAP1,
CARS1, CASS4, CBFA2T3, CBX5, CCDC57, CCDC88A, CCT3, CCT4, CD81, CDC27, CDC42BPA, CDC45, CDIN1, CDK6, CDKAL1, CDR2, CENPE, CENPF, CEP290, CEP57L1, CEP83, CERCAM, CERS6, CFAP36, CHD4,
CHKA, CHML, CLIC1, CMC4, CMIP, CNOT4, COMMD10, CR1L, CRBN, CRKL, CRLF3, CTR9, CUL1, CUL4A, CUX1, CWF19L2, DARS1, DAXX, DCHS2, DDX46, DENND1A, DENND4C, DERL1, DHX30, DHX9,
DIAPH3, DIP2A, DIP2B, DIS3L2, DLGAP5, DMD, DNAJA3, DNAJC11, DNAJC2, DNAJC7, DNAJC9, DNMT3B, DNPEP, DOCK8, ECE1, EFTUD2, EIF2B3, EIF3A, EIF4G1, ELOVL5, ELOVL6, ENOSF1, ENOX2, EPB41, EPB41L2,
EPC2, EPS15, ERBIN, ESCO1, ESYT2, ETV6, EVL, FAF1, FAM13A, FAM171A1, FAM178B, FAM222B, FANCI, FBXL13, FBXO42, FBXW7, FCHO2, FDPS, FERMT3, FHIT, FNBP1, FNBP4, FNDC3B, FOXK1, FRRS1,
FRYL, FUS, G3BP2, GABRE, GABRG3, GAPVD1, GART, GATA2, GCLM, GDA, GFPT1, GGA3, GMPR, GNPDA1, GOLGA4, GOLM2, GPATCH8, GPBP1L1, GSK3B, GSTCD, GSTP1, GTF2H3, GTPBP10, H2BC15, HADHA,
HBG2, HCFC1, HDAC7, HDLBP, HIP1, HMGCS1, HNRNPC, HPCAL1, HSP90AA1, ICE2, IGF2BP1, IGF2BP2, IGF2BP3, INO80, INTS7, IPO7, ITFG1, ITPRIP, JAK1, JARID2, JMJD1C, KANSL1, KAT2B, KATNBL1, KCNAB2,
KCNK1, KDM3B, KHDC1, KHDRBS1, KIF14, KIF18B, KIF5B, KLHL20, KMT2C, KMT5A, KNL1, KNTC1, KTN1, LAMP2, LARP4, LARS1, LDLR, LEPROT, LIN9, LMAN1, LOC112694756, LPIN1, LRP12, LRP8, LRRFIP2,
LTBP1, LYPLA1, MACROH2A1, MAP2K1, MAP3K4, MAP4, MAP4K4, MARK3, MCU, MDM2, MED13L, METAP1, MFSD12, MGAT5, MICAL2, MKI67, MKNK2, MOB1B, MOB3B, MPHOSPH9, MPZL1, MRPL13, MRPS18B, MRPS25, MRTO4,
MTCL2, MTF2, MTFR1, MTHFD1L, MUSK, MYBL2, MYO19, MYO1E, MYO9B, N4BP2, NAA25, NALF1, NAP1L1, NARS2, NCAPD2, NCOA2, NCR3LG1, NDUFS4, NF1, NLN, NLRP1, NMT1, NNT, NOC2L, NOL9,
NONO, NPEPPS, NPM1, NQO2, NR2C1, NRDC, NSD3, NSRP1, NSUN4, NT5C3A, NT5DC1, NUMB, NUP214, NUP98, OCIAD1, OGA, OIP5, OPA3, OXR1, P2RX1, PABPC1, PAN3, PARN, PARPBP, PARVB,
PAXBP1, PCDH9, PDE4A, PDE8A, PDSS1, PDXDC1, PGK1, PHACTR4, PHF19, PHYKPL, PIF1, PIK3C2A, PKIB, PLAGL1, PLCL1, PLEKHA5, PNPT1, POLR2B, POLR2J3, POU2F1, PPARD, PPHLN1, PPME1, PPP1CB, PPP1R2,
PPP2R5C, PRAME, PRELID2, PRKDC, PRKRIP1, PRRC2C, PSMA1, PSMD2, PSME4, PTER, PTPRC, PTPRJ, PTRH2, PUS7, R3HDM1, RAB11FIP1, RAB31, RAB40C, RAB6A, RAB7A, RAPGEF1, RBBP4, RBM20, RCOR1, RCOR3,
RCSD1, RELN, RETREG3, RFWD3, RFX2, RHCE, RHOH, RNF168, RNF169, RNF216, RNF217, RORA, RPL37A, RPRD1A, RPS16, RPS3, RREB1, RSF1, RTN3, RTN4, SACK1A, SAMD4B, SAMSN1, SCAF8, SCAI,
SCD, SCFD1, SCLT1, SCMH1, SDF4, SDHB, SEC24B, SELENOF, SENP6, SEPTIN11, SEPTIN6, SETD2, SGMS1, SH3GL3, SHLD2, SKAP2, SLAIN2, SLC19A1, SLC25A13, SLC25A37, SLC2A1, SLC35E2B, SLC5A3, SLC7A11, SMARCC1,
SMC1A, SMCHD1, SMURF1, SORBS1, SOS1, SPTLC2, SQLE, SREBF2, SRP72, SRPK2, SRRM2, SSBP2, SSH2, ST3GAL2, ST3GAL3, STAG2, STAMBP, STAT5A, STIM2, STRN3, STXBP5, STYXL1, SUCLG2, TAC4, TAF12,
TAF15, TAF3, TAF4B, TANGO6, TANK, TBC1D14, TBL1XR1, TCAIM, TFAM, TFCP2, TFPI, TGFB1, TIAM2, TIMM44, TIMP1, TMEM131, TMEM131L, TNFRSF10A, TNPO2, TNRC6B, TOP2A, TPR, TPST2, TPX2, TRAM2,
TRAPPC9, TRIM24, TRIP12, TSEN2, TTC17, TUBA1B, TULP4, TXNRD1, UBE2B, UBE2L3, UBE2R2, UBE3A, UBL4A, UBR5, UBTF, UNC13D, USP47, VCL, VKORC1L1, VPS29, VPS35, WDPCP, WDR89, WDTC1, WNK1,
WRN, WWC2, XRCC4, XRCC5, YTHDF2, ZC3H12C, ZC3HC1, ZCCHC10, ZER1, ZFAND3, ZFR, ZFYVE9, ZKSCAN1, ZNF146, ZNF175, ZNF292, ZNF496, ZNF586, ZNF638, ZNF721, ZSCAN5A, ZYG11B
